Gene list: Cd4 Thymocytes Mir-181A1 B1 GSE41090 1
Species: Mus musculus
Database: Enrichr library RNAseq Automatic GEO Signatures Mouse
Study: GSE41090
Set type: genes differentially expressed between conditions of a GEO RNA-seq study

Up-regulated or higher (250):
2210017I01Rik, 9930111J21Rik2, AC132444.6, AC182748.3, Acsl4, Adcy7, Adgrb3, Aim2, Akt3, Amer1, Amph, Ankmy2, Ankrd12, Ap1s2, Apol7e, Arap2, Arhgap21, Atxn1, B4galt1, C2cd5, Calcrl, Camk2d, Card6, Ccng1, Cd28,
Cd33, Cd53, Cd93, Cep95, Clec2d, Clip1, Cmah, Ctla4, Cyria, Dclre1c, Dennd2d, Dennd4a, Hrh2, Dock10, Dpp10, Dtx3l, Dynlt1c, Edaradd, Elovl5, Epb41l5, Epsti1, Ero1a, Ero1b, Evi2, Evi2b,
Fam8a1, Fbxo11, Fcho2, Filip1l, Foxo1, Fubp1, Fut1, Rufy3, Gab3, Gbp11, Gbp6, Gbp7, Gbp9, Gcnt4, Gfpt1, Gfra1, Gm10780, Gm12258, Gm12960, GM21750, GM21962, GM21967, Gm43498, Gm43802, Gm45038,
Gng2, Gpr174, Gprin3, Grk1, Gvin-ps6, Gvin3, Gvin4, Haus3, Heca, Heg1, Herc3, Herc6, Hnrnph3, Hook3, Hsd11b1, Ica1l, Ifi203, Ifi206, Ifi208, Ifi209, Ifi213, Ifih1, Ifngr1, Ikzf2, Il10rb,
Il12rb2, Il15ra, Il17rb, Il18r1, Il2ra, Ints6l, Ipcef1, Ipo8, Iqsec2, Irf4, Irgm1, Irgm2, Ivns1abp, Kat2b, Kbtbd11, Kcna2, Kcnq5, Kctd12, Klf6, Klhl4, Klhl42, Krit1, Lipa, Lrig2, Ltbp1,
Ly75, Man2a1, Map3k15, Mcl1, Mctp2, Mef2c, Mfsd6, Mndal, Ms4a6b, Ms4a6c, Ncoa7, Nrp1, Ogt, Or2y7, Osbpl1a, Otud4, P2ry14, Pals1, Papss2, Parp11, Parp14, Parp4, Parp8, Pbx1, Pcsk1,
Pdcd4, Pde3b, Pde7a, Peak1, Plcl2, Plod2, Plxnc1, Ppip5k2, Ppm1k, Pkd2, Psg16, Pten, Ptpn22, Ptprj, Rab11b-ps2, Rab8b, Rbm43, Rc3h1, Rel, Rell1, Rfx7, Rhd, Rigi, Ripk1, Rlf,
Rnase4, Rnf125, RP23-281F13.1, Samd9l, Samsn1, Scml4, Scp2-ps2, Sell, Sesn3, Sgms1, Shcbp1l, Slc16a4, Slc25a27, Slc25a36, Slc28a2, Slc28a2b, Slc35d1, Slfn8, Soat1, Sp100, Srpk2, St3gal1, St8sia1, St8sia4, Stat4,
Sypl1, Taf9b, Tagap, Tbc1d4, Tcf4, Tet2, Tgtp2, Tlk1, Tmem181a, Tmem181b-ps, Tmem71, Tnfrsf26, Tnfsf10, Lcp1, Trgc1, Trgc2, Trgc3, Trgc4, Trgv1, Trgv2, Trgv4, Trim26, Trim30a, Trim30d, Trmt1l,
Trps1, Tspan13, Vamp2, Vmn1r58, Vps13a, Vwa5a, Wdr12, Wls, Xk, Zbtb4, Zfand6, Zfc3h1, Zfp260, Zfp36l1, Zfp36l2, Zfp39, Zfp536, Zfp607a, Zfp68, Zfp760, Zfp850, Zfp866, Zfp961, Zkscan3, Zmym5

Down-regulated or lower (250):
6430548M08Rik, A930003A15Rik, Acy3, Adamtsl2, Ahcy, Akap1, Akr7a5, Aldh3b1, Ankrd6, Apex1, Arhgap23, Arl2, Atp11a, Atp1a3, Atp5po, Atp9a, B3gnt8, Bckdk, Bend3, Bmp1, Bmp7, Bysl, Cacna1e, Cacnb1, Cacnb3,
Cacng4, Cad, Camk1g, Cand2, Card9, Casp7, Cby1, Ccnd3, Cd81, Cdc42ep4, Cdk4, Cdt1, Cdv3-ps, Chchd6, Chd9, Chlsn, Chtf18, Cirbp, Ckb, Cldn4, Cnbd2, Col15a1, Cox6a1, Cox7a2, Csnk1e,
Csrp2, Ctnna1, Ctsw, Dctn3, Ddr1, Def8, Dhrs13, Dhrs3, Dnaaf5, Dph1, Drc12, E2f1, E2f2, Efemp2, Elob, Epcam, Ephb2, Erich3, Errfi1, Esrp1, Esrp2, Evl, Evpl, Fabp5, Fam163b,
Fam240a, Fbln1, Fbxl19, Fubp3, Galk1, Gm10123, Gm10146, Gm12168, Gm14303, Gm15446, Gm15725, GM20388, GM20671, Gm28438, Gm525, Gm8055, Gm9761, Gmpr, Gna12, Gnb1l, Gpc1, Gstm1, Gtf2h4, Gtse1, H1f0,
H1f10, H1f2, H2-T11-ps, H2ax, Haus4, Hhipl2, Hmga1, Hr, Hrh3, Hsdl1, Hspg2, Ift27, Igsf23, Igsf3, Il10ra, Impa2, Itgb4, Kifc1, Kifc5b, Krt18, Lamb2, Lmnb2, Lrfn4, Lrig1, Lzts3,
Marcksl1, Mbtps1, Mcam, Mcm2, Mcm7, Me3, Mgat5b, Mmp14, Mrnip, Mrpl11, Mrpl2, Mrpl34, Mrps28, Mtcl2, Mxd3, Mxra7, Mydgf, Myo10, Myof, N4bp3, Nck2, Ncor2, Ndufa12-ps, Nelfe, Nme1,
Nme2, Nt5dc2, Nthl1, Ntn1, P3h4, Pak6, Pheta1, Pigyl, Pkn3, Plekhg5, Plin3, Plod1, Plxna1, Plxnb2, Pnpo, Podxl2, Pold1, Ppia, Ppp1r1b, Prpf31, Prss57, Pskh1, Psmc3ip, Ptcra, Ptk2,
Ptpdc1, Ptprf, Ptprn, Pycr3, Rabep2, Ralb, Ralgds, Rcc1, Rcc2, Rdm1, Rnf157, Rnf26, Rnf39, Rpl14, Rpl15, Rpl3, Rplp1, Rplp2, Rps12, Rps12-ps3, Rps16-ps2, Rps2, Rps7, Rptor, Rrp12,
Rundc3a, Rxra, S2bpcox16, Scara3, Scn2b, Scn4b, Septin8, Sf3b4, Sh3bp4, Shmt2, Siva1, Slc33a2, Slc7a5, Smarca4, Smim3, Smoc1, Snrpa, Snrpb, Spats2l, Ston1, Stx1a, Tbc1d16, Tcf3, Tead3, Thop1,
Timm50, Tle6, Tmcc3, Tmem132a, Tmem242, Tmie, Tmprss4, Trav9n-4, Trim46, Trim80, Ttc28, Tuba4a, Tubb3, Tubb5, Ube2o, Unc5cl, Uqcc2, Usp5, Usp50, Vars1, Yif1b, Zbtb7b, Zdhhc14, Zfp213, Zfp647
